Omeprazole (sodium)_NCI-H1573
Homo sapiens, Harmonizome dataset Tahoe Therapeutics Tahoe 100M Perturbation Atlas

Omeprazole (sodium) perturbation in NCI-H1573 cell line (Tahoe Therapeutics)

Set type: drug perturbation
Association: gene-drug perturbation associations by differential expression of gene following drug perturbation
Measurement: gene expression by RNA-seq

Increased expression (100):
EGFR, LAMC2, THSD4, NDRG1, FNDC3B, CYP24A1, FAM13A, ITGB1, SMAD3, PTPN12, PITPNC1, UBA6, PDE8A, AKAP12, MSN, TANC2, KCNMA1, PTPRJ, GRB10, GBE1, AKAP13, ZNF292, ATP13A3, MACF1, RICTOR,
MAP3K20, GSK3B, POTEF, CAV2, CEACAM6, PDE4D, ADAM17, ANKRD11, TNFAIP8, KCMF1, LANCL2, FBXL5, KDM6A, SLCO4A1, MYH9, SETD5, RASA2, NFKB1, NCKAP1, SBF2, LRP1B, NPAS2, KMT2E, NRIP1, RNF145,
PTPRM, SEMA4B, HSP90AA1, CDCP1, MAP4K4, ARRDC3, HERC4, SRRM2, PSD3, KTN1, CDKN2A, FLNB, VEGFA, BZW1, GPC6, BCAR3, SLMAP, FHIP1A, NDUFV2, SEC61G, ITGA6, NFKBIA, TM9SF2, HIVEP2, ESYT2,
ACTR3, MBOAT2, GOLGA4, OFD1, TPD52, FERMT1, SLK, DIP2B, RNF149, CYLD, FA2H, DOCK4, PTBP2, PDLIM5, AMOTL1, ITSN2, MXD1, CEMIP, MAP3K5, IGFBP5, RPS6KA3, SPIRE1, ARHGAP21, SREBF2, ACTN1

Decreased expression (100):
- GAPDH (glyceraldehyde-3-phosphate dehydrogenase)
- ERO1A (endoplasmic reticulum oxidoreductase 1 alpha)
- TXNRD1 (thioredoxin reductase 1)
- TPT1 (tumor protein, translationally-controlled 1)
- CANX (calnexin)
- LOC112694756 (uncharaterized LOC112694756)
- AGO2 (argonaute RISC catalytic component 2)
- NABP1 (nucleic acid binding protein 1)
- HSPA5 (heat shock protein family A (Hsp70) member 5)
- HDLBP (high density lipoprotein binding protein)
- HSP90B1 (heat shock protein 90 beta family member 1)
- DSCAM (DS cell adhesion molecule)
- ARIH1 (ariadne RBR E3 ubiquitin protein ligase 1)
- AHNAK (AHNAK nucleoprotein)
- EIF1 (eukaryotic translation initiation factor 1)
- BLZF1 (basic leucine zipper nuclear factor 1)
- ANXA2 (annexin A2)
- SEMA3C (semaphorin 3C)
- CD55 (CD55 molecule (Cromer blood group))
- TRAPPC9 (trafficking protein particle complex subunit 9)
- RPLP1 (ribosomal protein lateral stalk subunit P1)
- RPLP0 (ribosomal protein lateral stalk subunit P0)
- STAT1 (signal transducer and activator of transcription 1)
- INTS6 (integrator complex subunit 6)
- TMTC2 (transmembrane O-mannosyltransferase targeting cadherins 2)
- GM2A (ganglioside GM2 activator)
- ARL6IP1 (ARL6 interacting reticulophagy regulator 1)
- PTGS2 (prostaglandin-endoperoxide synthase 2)
- H1-0 (H1.0 linker histone)
- ZC3H11A (zinc finger CCCH-type containing 11A)
- RPS24 (ribosomal protein S24)
- RPS3 (ribosomal protein S3)
- SLC9D1 (solute carrier family 9 member D1)
- EFNA5 (ephrin A5)
- ABLIM1 (actin binding LIM protein 1)
- FTL (ferritin light chain)
- RPL34 (ribosomal protein L34)
- NR4A1 (nuclear receptor subfamily 4 group A member 1)
- EXT1 (exostosin glycosyltransferase 1)
- PATJ (PATJ crumbs cell polarity complex component)
- SP100 (SP100 nuclear body protein)
- DOCK5 (dedicator of cytokinesis 5)
- NSUN6 (NOP2/Sun RNA methyltransferase 6)
- ANKLE2 (ankyrin repeat and LEM domain containing 2)
- RPL11 (ribosomal protein L11)
- RERE (arginine-glutamic acid dipeptide repeats)
- MORF4L2 (mortality factor 4 like 2)
- SRGAP1 (SLIT-ROBO Rho GTPase activating protein 1)
- GPRC5A (G protein-coupled receptor class C group 5 member A)
- SCLT1 (sodium channel and clathrin linker 1)
- SPDYA (speedy/RINGO cell cycle regulator family member A)
- FTH1 (ferritin heavy chain 1)
- RNF169 (ring finger protein 169)
- ASH1L (ASH1 like histone lysine methyltransferase)
- SMYD3 (SET and MYND domain containing 3)
- RPL35A (ribosomal protein L35a)
- DNAJC3 (DnaJ heat shock protein family (Hsp40) member C3)
- AKR1C1 (aldo-keto reductase family 1 member C1)
- PABPC1 (poly(A) binding protein cytoplasmic 1)
- CCND1 (cyclin D1)
- ARHGAP5 (Rho GTPase activating protein 5)
- RNF213 (ring finger protein 213)
- BTG1 (BTG anti-proliferation factor 1)
- DDX17 (DEAD-box helicase 17)
- ZBTB20 (zinc finger and BTB domain containing 20)
- MGAT4C (MGAT4 family member C)
- SMIM14 (small integral membrane protein 14)
- PNRC1 (proline rich nuclear receptor coactivator 1)
- RPS25 (ribosomal protein S25)
- ANKRD10 (ankyrin repeat domain 10)
- LAMB3 (laminin subunit beta 3)
- ANKHD1 (ankyrin repeat and KH domain containing 1)
- XRRA1 (X-ray radiation resistance associated 1)
- TRIM56 (tripartite motif containing 56)
- LRP12 (LDL receptor related protein 12)
- ST14 (ST14 transmembrane serine protease matriptase)
- DDX5 (DEAD-box helicase 5)
- NCOA7 (nuclear receptor coactivator 7)
- GOLGB1 (golgin B1)
- EXOC6B (exocyst complex component 6B)
- MGST1 (microsomal glutathione S-transferase 1)
- RAD21 (RAD21 cohesin complex component)
- FZR1 (fizzy and cell division cycle 20 related 1)
- SLC7A11 (solute carrier family 7 member 11)
- EMP1 (epithelial membrane protein 1)
- EYA2 (EYA transcriptional coactivator and phosphatase 2)
- HOMER1 (homer scaffold protein 1)
- IRS2 (insulin receptor substrate 2)
- UGGT2 (UDP-glucose glycoprotein glucosyltransferase 2)
- SLC38A2 (solute carrier family 38 member 2)
- PARP14 (poly(ADP-ribose) polymerase family member 14)
- PM20D1 (peptidase M20 domain containing 1)
- TPTEP2-CSNK1E (TPTEP2-CSNK1E readthrough)
- FOXP1 (forkhead box P1)
- PPFIA1 (PPFI scaffold protein A1)
- FAAH2 (fatty acid amide hydrolase 2)
- ARF1 (ARF GTPase 1)
- AEBP2 (AE binding protein 2)
- ADAM32 (ADAM metallopeptidase domain 32)
- ZSWIM6 (zinc finger SWIM-type containing 6)
